Gene set: CPC006 HCC515 24H-akt inhibitor iv-10.0
Species: Homo sapiens
Database: Enrichr library LINCS L1000 Chem Pert
Set type: genes differentially expressed after treatment with a drug or compound
Resource: https://clue.io/

Up-regulated or higher (58):
- ADCY2 (adenylate cyclase 2)
- ADCYAP1 (adenylate cyclase activating polypeptide 1)
- ADGRE5 (adhesion G protein-coupled receptor E5)
- ADK (adenosine kinase)
- ADRB3 (adrenoceptor beta 3)
- AP2S1 (adaptor related protein complex 2 subunit sigma 1)
- APAF1 (apoptotic peptidase activating factor 1)
- APOBEC3A (apolipoprotein B mRNA editing enzyme catalytic subunit 3A)
- ASRGL1 (asparaginase and isoaspartyl peptidase 1)
- BCR (BCR activator of RhoGEF and GTPase)
- C2CD5 (C2 calcium dependent domain containing 5)
- C5 (complement C5)
- CBLL1 (Cbl proto-oncogene like 1)
- CCL25 (C-C motif chemokine ligand 25)
- CDHR1 (cadherin related family member 1)
- CFH (complement factor H)
- CNOT6 (CCR4-NOT transcription complex subunit 6)
- COL1A1 (collagen type I alpha 1 chain)
- CPA4 (carboxypeptidase A4)
- CRYGB (crystallin gamma B)
- CT62 (cancer/testis associated 62)
- CTTN (cortactin)
- CYP1A2 (cytochrome P450 family 1 subfamily A member 2)
- DCAF10 (DDB1 and CUL4 associated factor 10)
- DNAJB2 (DnaJ heat shock protein family (Hsp40) member B2)
- DNMT3L (DNA methyltransferase 3 like)
- DPM2 (dolichyl-phosphate mannosyltransferase subunit 2, regulatory)
- DRD2 (dopamine receptor D2)
- DYNC2LI1 (dynein cytoplasmic 2 light intermediate chain 1)
- EAF2 (ELL associated factor 2)
- EEF1D (eukaryotic translation elongation factor 1 delta)
- ERLIN1 (ER lipid raft associated 1)
- EZH1 (enhancer of zeste 1 polycomb repressive complex 2 subunit)
- GREM2 (gremlin 2, DAN family BMP antagonist)
- HDAC6 (histone deacetylase 6)
- HFE (homeostatic iron regulator)
- HS2ST1 (heparan sulfate 2-O-sulfotransferase 1)
- HSD17B11 (hydroxysteroid 17-beta dehydrogenase 11)
- INVS (inversin)
- JUN (Jun proto-oncogene, AP-1 transcription factor subunit)
- MAIP1 (matrix AAA peptidase interacting protein 1)
- MAP2K2 (mitogen-activated protein kinase kinase 2)
- MEIS3P1 (Meis homeobox 3 pseudogene 1)
- MNAT1 (MNAT1 component of CDK activating kinase)
- MPIG6B (megakaryocyte and platelet inhibitory receptor G6b)
- MTMR7 (myotubularin related protein 7)
- NBR1 (NBR1 autophagy cargo receptor)
- NCR3 (natural cytotoxicity triggering receptor 3)
- NUDT7 (nudix hydrolase 7)
- PMM2 (phosphomannomutase 2)
- PPARG (peroxisome proliferator activated receptor gamma)
- PRB1 (proline rich protein BstNI subfamily 1)
- PTK2B (protein tyrosine kinase 2 beta)
- RNF34 (ring finger protein 34)
- RRP8 (ribosomal RNA processing 8)
- SYK (spleen associated tyrosine kinase)
- THAP11 (THAP domain containing 11)
- TRIM13 (tripartite motif containing 13)

Down-regulated or lower (97):
- ACTB (actin beta)
- ACTR5 (actin related protein 5)
- ADCK2 (aarF domain containing kinase 2)
- ADGRA2 (adhesion G protein-coupled receptor A2)
- ADGRE3 (adhesion G protein-coupled receptor E3)
- ALOX12 (arachidonate 12-lipoxygenase, 12S type)
- ALOX12B (arachidonate 12-lipoxygenase, 12R type)
- AMD1 (adenosylmethionine decarboxylase 1)
- ANKRD12 (ankyrin repeat domain 12)
- ANO10 (anoctamin 10)
- APAF1 (apoptotic peptidase activating factor 1)
- APPBP2 (amyloid beta precursor protein binding protein 2)
- APRT (adenine phosphoribosyltransferase)
- ARAP3 (ArfGAP with RhoGAP domain, ankyrin repeat and PH domain 3)
- ARHGAP26 (Rho GTPase activating protein 26)
- ARL1 (ARF like GTPase 1)
- ASNS (asparagine synthetase (glutamine-hydrolyzing))
- ATP8B4 (ATPase phospholipid transporting 8B4 (putative))
- BCL6 (BCL6 transcription repressor)
- BRAP (BRCA1 associated protein)
- BTBD7 (BTB domain containing 7)
- BZW1 (basic leucine zipper and W2 domains 1)
- C7 (complement C7)
- CADM4 (cell adhesion molecule 4)
- CALR (calreticulin)
- CCDC81 (coiled-coil domain containing 81)
- CDC16 (cell division cycle 16)
- CEP135 (centrosomal protein 135)
- CES3 (carboxylesterase 3)
- CHD3 (chromodomain helicase DNA binding protein 3)
- CHRNA4 (cholinergic receptor nicotinic alpha 4 subunit)
- CLEC7A (C-type lectin domain containing 7A)
- CLTCL1 (clathrin heavy chain like 1)
- CNIH1 (cornichon family member 1)
- CNOT2 (CCR4-NOT transcription complex subunit 2)
- CNOT4 (CCR4-NOT transcription complex subunit 4)
- COL4A6 (collagen type IV alpha 6 chain)
- COL5A1 (collagen type V alpha 1 chain)
- COX5B (cytochrome c oxidase subunit 5B)
- COX6A1 (cytochrome c oxidase subunit 6A1)
- CRK (CRK proto-oncogene, adaptor protein)
- DCAKD (dephospho-CoA kinase domain containing)
- DEGS1 (delta 4-desaturase, sphingolipid 1)
- DNAJC1 (DnaJ heat shock protein family (Hsp40) member C1)
- DUSP26 (dual specificity phosphatase 26)
- DUSP3 (dual specificity phosphatase 3)
- EED (embryonic ectoderm development)
- EGFL6 (EGF like domain multiple 6)
- EIF4EBP1 (eukaryotic translation initiation factor 4E binding protein 1)
- EIF5A (eukaryotic translation initiation factor 5A)
- ELMO1 (engulfment and cell motility 1)
- FOLH1 (folate hydrolase 1)
- FRAT2 (FRAT regulator of Wnt signaling pathway 2)
- FUT2 (fucosyltransferase 2 (H blood group))
- FXYD3 (FXYD domain containing ion transport regulator 3)
- GABBR1 (gamma-aminobutyric acid type B receptor subunit 1)
- GABRG2 (gamma-aminobutyric acid type A receptor subunit gamma2)
- GFI1B (growth factor independent 1B transcriptional repressor)
- GMIP (GEM interacting protein)
- GNA11 (G protein subunit alpha 11)
- GNB3 (G protein subunit beta 3)
- GPATCH3 (G-patch domain containing 3)
- GPX7 (glutathione peroxidase 7)
- GUCY1A2 (guanylate cyclase 1 soluble subunit alpha 2)
- H2AC4 (H2A clustered histone 4)
- H2AC6 (H2A clustered histone 6)
- IARS2 (isoleucyl-tRNA synthetase 2, mitochondrial)
- IER3IP1 (immediate early response 3 interacting protein 1)
- IGFBP2 (insulin like growth factor binding protein 2)
- IKBKE (inhibitor of nuclear factor kappa B kinase subunit epsilon)
- IPO9 (importin 9)
- KIF22 (kinesin family member 22)
- LDAH (lipid droplet associated hydrolase)
- LSR (lipolysis stimulated lipoprotein receptor)
- MBTPS1 (membrane bound transcription factor peptidase, site 1)
- NFX1 (nuclear transcription factor, X-box binding 1)
- NOLC1 (nucleolar and coiled-body phosphoprotein 1)
- NRG1 (neuregulin 1)
- OXCT1 (3-oxoacid CoA-transferase 1)
- PAFAH1B1 (platelet activating factor acetylhydrolase 1b regulatory subunit 1)
- PDIA6 (protein disulfide isomerase family A member 6)
- PPP1R13B (protein phosphatase 1 regulatory subunit 13B)
- PPWD1 (peptidylprolyl isomerase domain and WD repeat containing 1)
- PTPRC (protein tyrosine phosphatase receptor type C)
- RPL39L (ribosomal protein L39 like)
- SACK1E (scaffolding CK1 anchoring protein E)
- SEC63 (SEC63 protein translocation regulator)
- SMIM2 (small integral membrane protein 2)
- SPDL1 (spindle apparatus coiled-coil protein 1)
- STAT5B (signal transducer and activator of transcription 5B)
- TFAP2A (transcription factor AP-2 alpha)
- TGFBR2 (transforming growth factor beta receptor 2)
- TIMM17B (translocase of inner mitochondrial membrane 17B)
- TRAM2 (translocation associated membrane protein 2)
- WASF3 (WASP family member 3)
- XBP1 (X-box binding protein 1)
- ZC2HC1C (zinc finger C2HC-type containing 1C)
